Organism: Homo sapiens
Source: Harmonizome dataset CMAP Signatures of Differentially Expressed Genes for Small Molecules
Set type: small molecule perturbation
Association: gene-small molecule associations by differential expression of gene following small molecule perturbation
Measurement: gene expression by microarray

Increased expression (98):
- ABCC2 (ATP binding cassette subfamily C member 2)
- ACSF2 (acyl-CoA synthetase family member 2)
- APC (APC regulator of Wnt signaling pathway)
- ARHGAP35 (Rho GTPase activating protein 35)
- ATN1 (atrophin 1)
- ATP2B4 (ATPase plasma membrane Ca2+ transporting 4)
- BMP15 (bone morphogenetic protein 15)
- BMP2K (BMP2 inducible kinase)
- BTBD7 (BTB domain containing 7)
- C1QTNF3 (C1q and TNF related 3)
- CASKIN2 (CASK interacting protein 2)
- CASP6 (caspase 6)
- CAVIN1 (caveolae associated protein 1)
- CCDC9 (coiled-coil domain containing 9)
- CDC14A (cell division cycle 14A)
- CDKAL1 (CDKAL1 threonylcarbamoyladenosine tRNA methylthiotransferase)
- CEACAM6 (CEA cell adhesion molecule 6)
- CEP164 (centrosomal protein 164)
- CEP250 (centrosomal protein 250)
- CHKB (choline kinase beta)
- CHST8 (carbohydrate sulfotransferase 8)
- CNGB3 (cyclic nucleotide gated channel subunit beta 3)
- CNNM2 (cyclin and CBS domain divalent metal cation transport mediator 2)
- CPTP (ceramide-1-phosphate transfer protein)
- CUL2 (cullin 2)
- CYP1A1 (cytochrome P450 family 1 subfamily A member 1)
- EIF1AY (eukaryotic translation initiation factor 1A Y-linked)
- EIF4A1 (eukaryotic translation initiation factor 4A1)
- ERN2 (endoplasmic reticulum to nucleus signaling 2)
- ETS2 (ETS proto-oncogene 2, transcription factor)
- EXOC7 (exocyst complex component 7)
- F2RL2 (coagulation factor II thrombin receptor like 2)
- FEM1B (fem-1 homolog B)
- GBF1 (golgi brefeldin A resistant guanine nucleotide exchange factor 1)
- GDPD5 (glycerophosphodiester phosphodiesterase domain containing 5)
- GLS2 (glutaminase 2)
- GON4L (gon-4 like)
- GSDMB (gasdermin B)
- GTPBP4 (GTP binding protein 4)
- HEG1 (heart development protein with EGF like domains 1)
- IKZF5 (IKAROS family zinc finger 5)
- KCNG1 (potassium voltage-gated channel modifier subfamily G member 1)
- KIF3C (kinesin family member 3C)
- KLF13 (KLF transcription factor 13)
- LOC399491
- LPIN1 (lipin 1)
- LRRC20 (leucine rich repeat containing 20)
- LRRC23 (leucine rich repeat containing 23)
- LRRC41 (leucine rich repeat containing 41)
- LRRC61 (leucine rich repeat containing 61)
- MAFF (MAF bZIP transcription factor F)
- MARK4 (microtubule affinity regulating kinase 4)
- MC1R (melanocortin 1 receptor)
- MED13L (mediator complex subunit 13L)
- MED16 (mediator complex subunit 16)
- MMP13 (matrix metallopeptidase 13)
- MTA2 (metastasis associated 1 family member 2)
- MYCL (MYCL proto-oncogene, bHLH transcription factor)
- MYL4 (myosin light chain 4)
- NCALD (neurocalcin delta)
- NEK1 (NIMA related kinase 1)
- PAIP2B (poly(A) binding protein interacting protein 2B)
- PCDHGB5 (protocadherin gamma subfamily B, 5)
- PCGF2 (polycomb group ring finger 2)
- PDAP1 (PDGFA associated protein 1)
- PLEKHA6 (pleckstrin homology domain containing A6)
- PMCHL1 (pro-melanin concentrating hormone like 1 (pseudogene))
- POMT2 (protein O-mannosyltransferase 2)
- PRB1 (proline rich protein BstNI subfamily 1)
- PTPN1 (protein tyrosine phosphatase non-receptor type 1)
- PTPN22 (protein tyrosine phosphatase non-receptor type 22)
- PTPRM (protein tyrosine phosphatase receptor type M)
- QKI (QKI, KH domain containing RNA binding)
- RAB11B (RAB11B, member RAS oncogene family)
- RAD23B (RAD23 nucleotide excision repair protein B)
- RAD54B (RAD54 homolog B)
- RAPGEF2 (Rap guanine nucleotide exchange factor 2)
- RGS10 (regulator of G protein signaling 10)
- RPL10 (ribosomal protein L10)
- SEC14L1 (SEC14 like lipid binding 1)
- SERPINA1 (serpin family A member 1)
- SIX3 (SIX homeobox 3)
- SLC16A7 (solute carrier family 16 member 7)
- SLC46A3 (solute carrier family 46 member 3)
- SMAD3 (SMAD family member 3)
- SMARCA4 (SWI/SNF related BAF chromatin remodeling complex subunit ATPase 4)
- SMARCD1 (SWI/SNF related BAF chromatin remodeling complex subunit D1)
- SNORA21 (small nucleolar RNA, H/ACA box 21)
- SPINK5 (serine peptidase inhibitor Kazal type 5)
- SVEP1 (sushi, von Willebrand factor type A, EGF and pentraxin domain containing 1)
- TBC1D22A (TBC1 domain family member 22A)
- TIMM8A (translocase of inner mitochondrial membrane 8A)
- TMEM80 (transmembrane protein 80)
- TP53I11 (tumor protein p53 inducible protein 11)
- USP20 (ubiquitin specific peptidase 20)
- UTP18 (UTP18 small subunit processome component)
- XYLT2 (xylosyltransferase 2)
- ZBTB43 (zinc finger and BTB domain containing 43)

Decreased expression (98):
ADGRG2 AHDC1 ANXA2P3 AP3M2 ARID3B ARL15 ASH1L ASPHD1 ATAD5 ATG9A B4GALT2 BTF3P11 BTF3P12 C1orf216 CA11 CCNJ CDK20 CHRM3 CLDND1 CLUHP3 CNNM1 CUL9 DTL EAF2 FAAH
FAM222B FBRS FBXW7 FKBP10 FURIN GALK1 GSTCD GTF2H2B GUF1 H2AC17 IER2 IFI6 IFT56 IL15RA INPP5E KCNMB4 LIN7B LOC730101 LRFN3 LRIG1 LYPD1 LYPLA2P1 MGC12488 NDST2 NFE2L3
NPFFR1 NPIPB3 NPY5R OAS3 OLFML3 PCDHA9 PDLIM2 PGGT1B PLA2G3 PLXNA3 PRICKLE3 PRODH PRPH PRR3 PRSS22 RAB3IL1 RAB4B RFTN1 RHPN1-AS1 RNF121 SLC12A7 SLC17A5 SLC27A6 SNHG20 SRD5A3
TCTN1 THBS3 THNSL1 TIMM50 TNS2 TRAPPC14 TRIM66 TUBA3C USP27X VPS28 XKR8 XRCC1 ZBTB6 ZNF134 ZNF211 ZNF248 ZNF253 ZNF274 ZNF562 ZNF778 ZNF8 ZNHIT2 ZSCAN9

Gene set: cefotiam-5361
